LJP008 A375 24H-entinostat-0.37
Homo sapiens, Enrichr library LINCS L1000 Chem Pert

Set type: genes differentially expressed after treatment with a drug or compound
Resource: https://clue.io/

Up-regulated or higher (102):
- CD24 (CD24 molecule)
- IQGAP1 (IQ motif containing GTPase activating protein 1)
- ACTG2 (actin gamma 2, smooth muscle)
- PLS1 (plastin 1)
- MLPH (melanophilin)
- HMOX1 (heme oxygenase 1)
- CLIC3 (CLIC family member 3)
- PLA2G2A (phospholipase A2 group IIA)
- CCN1 (cellular communication network factor 1)
- TLE1 (TLE family member 1, transcriptional corepressor)
- REEP1 (receptor accessory protein 1)
- PIK3C2B (phosphatidylinositol-4-phosphate 3-kinase catalytic subunit type 2 beta)
- FABP5 (fatty acid binding protein 5)
- SERPINE2 (serpin family E member 2)
- YWHAE (tyrosine 3-monooxygenase/tryptophan 5-monooxygenase activation protein epsilon)
- AHNAK2 (AHNAK nucleoprotein 2)
- IFI6 (interferon alpha inducible protein 6)
- TUBB2A (tubulin beta 2A class IIa)
- KIF5C (kinesin family member 5C)
- ACKR3 (atypical chemokine receptor 3)
- PLAC8 (placenta associated 8)
- GPX3 (glutathione peroxidase 3)
- HSPA2 (heat shock protein family A (Hsp70) member 2)
- STK26 (serine/threonine kinase 26)
- CHIC2 (cysteine rich hydrophobic domain 2)
- ASRGL1 (asparaginase and isoaspartyl peptidase 1)
- COL1A1 (collagen type I alpha 1 chain)
- ISG15 (ISG15 ubiquitin like modifier)
- EPHX1 (epoxide hydrolase 1)
- ST3GAL5 (ST3 beta-galactoside alpha-2,3-sialyltransferase 5)
- AKR1C1 (aldo-keto reductase family 1 member C1)
- TPD52L1 (TPD52 like 1)
- EZR (ezrin)
- MCAM (melanoma cell adhesion molecule)
- CDKN1A (cyclin dependent kinase inhibitor 1A)
- EIF5A (eukaryotic translation initiation factor 5A)
- BANK1 (B cell scaffold protein with ankyrin repeats 1)
- TSPAN13 (tetraspanin 13)
- PDLIM3 (PDZ and LIM domain 3)
- AKR1B10 (aldo-keto reductase family 1 member B10)
- SFN (stratifin)
- MAOA (monoamine oxidase A)
- RPL37A (ribosomal protein L37a)
- CORO1A (coronin 1A)
- CPE (carboxypeptidase E)
- ALDH1A3 (aldehyde dehydrogenase 1 family member A3)
- C6orf62 (chromosome 6 open reading frame 62)
- MATN2 (matrilin 2)
- LGALS3 (galectin 3)
- S100A4 (S100 calcium binding protein A4)
- RAP2A (RAP2A, member of RAS oncogene family)
- WDTC1 (WD and tetratricopeptide repeats 1)
- GPX2 (glutathione peroxidase 2)
- LIMCH1 (LIM and calponin homology domains 1)
- TPST2 (tyrosylprotein sulfotransferase 2)
- RIMS3 (regulating synaptic membrane exocytosis 3)
- OSBPL10 (oxysterol binding protein like 10)
- ABLIM1 (actin binding LIM protein 1)
- CAV2 (caveolin 2)
- TSPAN7 (tetraspanin 7)
- RUBCNL (rubicon like autophagy enhancer)
- PTGDS (prostaglandin D2 synthase)
- GSN (gelsolin)
- AEBP1 (AE binding protein 1)
- PLS3 (plastin 3)
- AKR1C2 (aldo-keto reductase family 1 member C2)
- LGALS1 (galectin 1)
- RRAD (RRAD, Ras related glycolysis inhibitor and calcium channel regulator)
- NELL2 (neural EGFL like 2)
- POLG2 (DNA polymerase gamma 2, accessory subunit)
- RGS2 (regulator of G protein signaling 2)
- GSDMB (gasdermin B)
- MXRA7 (matrix remodeling associated 7)
- CAV1 (caveolin 1)
- F3 (coagulation factor III, tissue factor)
- MMP1 (matrix metallopeptidase 1)
- SYBU (syntabulin)
- PDLIM1 (PDZ and LIM domain 1)
- KLF4 (KLF transcription factor 4)
- S100A2 (S100 calcium binding protein A2)
- AKAP12 (A-kinase anchoring protein 12)
- WSB2 (WD repeat and SOCS box containing 2)
- FHL1 (four and a half LIM domains 1)
- ENPP1 (ectonucleotide pyrophosphatase/phosphodiesterase 1)
- PTN (pleiotrophin)
- GDPD5 (glycerophosphodiester phosphodiesterase domain containing 5)
- CCN2 (cellular communication network factor 2)
- CHRDL1 (chordin like 1)
- OASL (2'-5'-oligoadenylate synthetase like)
- RFC5 (replication factor C subunit 5)
- RAB29 (RAB29, member RAS oncogene family)
- KRT23 (keratin 23)
- RHOV (ras homolog family member V)
- SERPINF1 (serpin family F member 1)
- HSPA6 (heat shock protein family A (Hsp70) member 6)
- CCNA1 (cyclin A1)
- SERPINB9 (serpin family B member 9)
- MID1 (midline 1)
- CDC42 (cell division cycle 42)
- RBP1 (retinol binding protein 1)
- IFI27 (interferon alpha inducible protein 27)
- TGFA (transforming growth factor alpha)

Down-regulated or lower (37):
- ADI1 (acireductone dioxygenase 1)
- AKAP8 (A-kinase anchoring protein 8)
- ANPEP (alanyl aminopeptidase, membrane)
- BCAM (basal cell adhesion molecule (Lutheran blood group))
- BCAT1 (branched chain amino acid transaminase 1)
- CD59 (CD59 molecule (CD59 blood group))
- CFB (complement factor B)
- CNPY2 (canopy FGF signaling regulator 2)
- COL4A5 (collagen type IV alpha 5 chain)
- CTSO (cathepsin O)
- CXCL13 (C-X-C motif chemokine ligand 13)
- ERBB3 (erb-b2 receptor tyrosine kinase 3)
- ESR1 (estrogen receptor 1)
- FIS1 (fission, mitochondrial 1)
- FKBP11 (FKBP prolyl isomerase 11)
- GOLGA8A (golgin A8 family member A)
- GRWD1 (glutamate rich WD repeat containing 1)
- HLA-DQA1 (major histocompatibility complex, class II, DQ alpha 1)
- HLA-DQB1 (major histocompatibility complex, class II, DQ beta 1)
- HMG20B (high mobility group 20B)
- JADE2 (jade family PHD finger 2)
- LTF (lactotransferrin)
- MAL (mal, T cell differentiation protein (MAL blood group))
- MECOM (MDS1 and EVI1 complex locus)
- MRPL19 (mitochondrial ribosomal protein L19)
- MYCBP (MYC binding protein)
- OBSL1 (obscurin like cytoskeletal adaptor 1)
- ODAM (odontogenic, ameloblast associated)
- PCSK6 (proprotein convertase subtilisin/kexin type 6)
- QDPR (quinoid dihydropteridine reductase)
- RBM47 (RNA binding motif protein 47)
- SORBS3 (sorbin and SH3 domain containing 3)
- SRGN (serglycin)
- TCF4 (transcription factor 4)
- TIMM13 (translocase of inner mitochondrial membrane 13)
- YME1L1 (YME1 like 1 ATPase)
- ZFP36L2 (ZFP36 like 2 zinc finger CCCH-type)
